# 3hr triamterene

Organism: Rattus norvegicus
Source: Enrichr library TG GATES 2020
Set type: genes differentially expressed in rat or human cells and tissues after a compound
Resource: https://toxico.nibiohn.go.jp/english/

Genes (38):
Atg10, Bcl3, Cyb5b, Eif4ebp2, Fabp2, Gbp2, Gstm3, Gzma, Ifgga2l1, Ifit3, Ilf3, Irx3, Leng8, LOC100911030, LOC102551966, Mmp24, Msh3, Msln, Pcid2, Retsat, Rgs3, Rragd, RT1-Ba, RT1-CE5, Rt1-ec2,
RT1-T24-4, Scd, Serpinb3, Slc10a2, Slc13a4, Slc38a1, Slfn3, Slpi, Snx16, Stat1, Topbp1, Tspan6, Wnt4
